CPC009 VCAP 6H-BRD-K26211296-10.0
Homo sapiens, Enrichr library LINCS L1000 Chem Pert

Set type: genes differentially expressed after treatment with a drug or compound
Resource: https://clue.io/

Up-regulated or higher (20):
SLC37A4, OGFRL1, ADCK2, COLGALT2, ESR1, ADA, CDK10, CHRNB1, ICMT, ECEL1, ARPC4, BNC2, ADRA1A, INVS, TBC1D31, AGRN, CYFIP2, H4C4, ARHGEF7, AURKA

Down-regulated or lower (20):
AFF1, ALOX5AP, APOOL, CDC14B, CNMD, COMMD8, COPS7B, DTX2, FAM135A, GATA1, KLHL20, MAP7D1, NPRL3, OR10J1, RADX, SOS2, TAF4, TAX1BP1, TES, ZNF10
